# AA-10-VR76_10uM

Organism: Homo sapiens
Source: Harmonizome dataset NIBR DRUG-seq U2OS MoA Box Gene Expression Profiles
Set type: drug perturbation
Association: gene-drug perturbation associations by differential expression of gene following drug perturbation
Measurement: gene expression by RNA-seq

Dose=10uM, Hexachlorophene, Autotaxin) Inhibitors;Large Conductance K(Ca) 1.1 (BK, maxi K+) Channel Activators;Ectonucleotide Pyrophosphatase/Phosphodiesterase 2 (ENPP2 targeting ENPP2, SDHD (Novartis, 3598)

Increased expression (171):
YIF1A, ATP6V0B, UPP1, MT2A, EIF4EBP1, NPC2, SSR3, DDIT4, PGK1, TRIB3, PFDN5, CD63, ITM2C, BEX2, UBC, GDF15, EEF1AKMT4, KDELR2, RPL22L1, MRPL13, RPL13A, SSR4, ITGB5, AKR1A1, RPS13,
RPL12, RPL9, RPLP1, RPL10A, RPL7A, SERF2, HERPUD1, MYL2, UFM1, RACK1, SCG5, LSM7, RPS23, RPL4, RPS9, EEF1D, GLRX, RPL5, LAMA1, SH3D19, RPS16, UXT, CD9, RPL23, RPL34,
RPS18, MYL12A, RPL19, CYSTM1, RPL15, TIMP1, RPLP2, RPS27A, MT1E, DDTL, RPL18A, C12orf57, NME1-NME2, SQSTM1, RPS4X, FAU, TMBIM6, SMIM29, NUPR1, RPL28, NBEAL1, RPS3A, COX14, EIF1, OCIAD2,
NNMT, LY96, EEF1A1, UBA52, GUK1, RPS15A, GSTO1, SUN3, SLC2A3, EIF3K, RPL6, NME2, RPS12, BLVRB, TMEM14C, FTH1, RSL24D1, COX5A, FAM162A, MGST3, SERP1, TPT1, EIF3D, MRPL24, LDHA,
PSMB1, TMEM147, RPS6, SLC25A3, DDIT3, SEC13, RPS3, RPS24, RPS10, RPL7, BTN3A3, TMEM45A, CUTA, TSPO, RPL27A, RPS11, RPL37, RPS17, UQCRQ, TMEM258, CCL3, MDH2, FDFT1, NACA, SLC25A37,
KISS1, AVPI1, MICOS13, IGFBP7, S100A9, RPL26, PFKFB4, VIM, CST7, ALKBH7, ETHE1, ZNF90, MYL12B, SAA2, RABAC1, RPS19, ATF4, A1BG, TSTD1, GPNMB, RNF181, PTRH2, RPL31, PRDX4, ARF4,
CST3, PRDX5, DCDC2C, RPSA, PLIN2, SH2D5, EMP1, COL13A1, SEC61G, CD59, RPL27, HMGA1, CHURC1-FNTB, WDR54, SPCS3, SAT2, NPM1, CTSB, ERGIC3, RPL38, GALNT18

Decreased expression (114):
DHRS2, TPM1, TMSB4X, HSPB1, EDN2, KRT75, FOXS1, MARCKSL1, JPT1, CNN1, HNRNPAB, UBL4A, PFDN1, CLPTM1L, RRM2, VPS72, BIRC5, PDZD2, ACTG1, LAMA5, DYNLL2, HNRNPA2B1, ADGRG1, SYNPO, AP2M1,
ADRM1, NES, SMTN, UBE2C, CAVIN1, PPM1G, TK1, MFAP2, TFDP1, TUBG1, DNAJB1, CPA4, PMEPA1, JPT2, CENPM, CNN2, KRT80, NPLOC4, ENC1, EWSR1, PSMD3, TAGLN2, CHD4, COL1A1, LUC7L,
CXXC5, AP2S1, SREBF1, REXO2, WDR1, MAB21L4, PDLIM1, KRT8, GPRC5A, THY1, PDLIM7, MKI67, GNAI2, PRPF19, GADD45B, RAB34, CLDN4, USP5, PSRC1, GSN, HR, POLR2E, SAFB, POTEF, CCT7,
SUMO2, TRIP10, ATXN7L2, MLF2, HSPA1A, ZWINT, PRRC2B, UBE2S, KDM1A, CRABP2, NUP62, TUBB, ZNF467, DNAJC5, STMN1, CDCA4, LPCAT3, PKM, PPP2R1A, CS, SRSF2, FLOT1, AACS, EXOC3, CAPNS1,
PDLIM4, PPP4C, BCL2L12, LONP1, DPP3, CLU, STAMBP, KRT81, NDST1, TRIM28, CXCL14, SNRNP70, CBX1, MCM3

Link: https://pubchem.ncbi.nlm.nih.gov/compound/3598
